# Tirabrutinib (hydrochloride)_HT-29

Organism: Homo sapiens
Source: Harmonizome dataset Tahoe Therapeutics Tahoe 100M Perturbation Atlas
Set type: drug perturbation
Association: gene-drug perturbation associations by differential expression of gene following drug perturbation
Measurement: gene expression by RNA-seq

Tirabrutinib (hydrochloride) perturbation in HT-29 cell line (Tahoe Therapeutics)

Increased expression (100):
FTH1, EEF2, PPP1R15A, HSP90AB1, NDRG1, GOLGA4, FOSB, VEGFA, EZR, SPTBN1, P4HA1, KRT18, GCLC, YBX1, BRD2, ANXA1, DSCAM, EIF4A2, SPAG9, GNPDA1, DDIT3, FBXO32, FOS, TMEM65, MBNL2,
P4HB, TAF15, HNRNPDL, OGA, HMGCS1, TNFRSF10B, EMP1, RND3, TNIP1, MACC1, TXNRD1, APLP2, DNAJA1, RPS4X, JUN, NPM1, CCNL1, RNF145, JMJD1C, ST14, WEE1, B2M, ARF4, KDM2A, RPL3,
MYH9, LMO7, HELZ, SFTPA2, KMT2C, CALU, HNRNPA1, CEMIP2, FN1, FAM13A, ARIH1, OPTN, ATF3, KRT20, NUP58, SUPT5H, DSPP, PPP1CB, LOC112694756, HYOU1, SQLE, TSC22D2, TAF1D, PLEC, FXR1,
PRKCI, HSPA9, PFKP, DNAJC3, OSBP, RPL11, NT5DC3, UBR5, ZBTB43, EXPH5, POTEF, CREBRF, MTHFD2, RAD23B, CARS1, HDGF, RPS2, AKAP9, AFDN, TOP2A, FHIP1A, IARS1, PELI1, DHFR, SFPQ

Decreased expression (100):
ACTN4, SLC12A2, ST3GAL1, TPT1, CYP3A5, RPLP1, RPS24, TMSB10, RPL35A, SAMD12, NAALADL2, HSPA5, RPL23, WWC1, SEMA4B, ACTG1, PATJ, STK24, IMMP2L, S100A10, TRAPPC9, C6orf132, SLC45A4, NIBAN2, LPP,
B4GALT5, CD55, RPL34, SMAD3, RPS8, DIAPH2, TMEM123, GMDS, ITGA6, ABCC3, PTMA, NECTIN2, ANXA2, CCSER1, ZBTB20, RPL28, GAPDH, SDC4, RAD21, BCL2L1, PRKN, BAIAP2L1, LRRFIP1, NSMCE2, ETV6,
RPLP0, PARD3, KLF3, SERINC5, ARHGAP32, ID1, EXOC4, RPS25, PTPN12, HMGB1, HSP90B1, NF1, PTPRK, RPS21, RPLP2, DGKH, RPS19, VCL, KRT8, CAPZB, CYRIB, AGR2, GCC2, RHPN2, MAML3,
LGALS4, NT5C2, CTBP2, EIF4G3, CTTNBP2NL, YWHAB, SMYD3, FRY, ZMYND8, KIAA0232, RPL27A, LIMA1, KLF10, ARPC2, GNB1, STAU1, TBL1XR1, LATS2, PITPNC1, PRELID2, RAPGEF5, RPL9, SMURF1, PYGB, RPL38
